Set: Cabozantinib (S-malate)_NCI-H661
Species: Homo sapiens
Database: Harmonizome dataset Tahoe Therapeutics Tahoe 100M Perturbation Atlas
Description: Cabozantinib (S-malate) perturbation in NCI-H661 cell line (Tahoe Therapeutics)
Set type: drug perturbation
Association: gene-drug perturbation associations by differential expression of gene following drug perturbation
Measurement: gene expression by RNA-seq

Increased expression (100):
- PABPC1 (poly(A) binding protein cytoplasmic 1)
- TSC22D2 (TSC22 domain family member 2)
- ZNF292 (zinc finger protein 292)
- ADGRV1 (adhesion G protein-coupled receptor V1)
- HNRNPU (heterogeneous nuclear ribonucleoprotein U)
- TOP2A (DNA topoisomerase II alpha)
- ADAM9 (ADAM metallopeptidase domain 9)
- NFKBIA (NFKB inhibitor alpha)
- SUPT5H (SPT5 homolog, DSIF elongation factor subunit)
- IMMP2L (inner mitochondrial membrane peptidase subunit 2)
- CENPF (centromere protein F)
- G2E3 (G2/M-phase specific E3 ubiquitin protein ligase)
- SRRM2 (serine/arginine repetitive matrix 2)
- PRRC2C (proline rich coiled-coil 2C)
- ANKRD11 (ankyrin repeat domain 11)
- APP (amyloid beta precursor protein)
- PGAP1 (post-GPI attachment to proteins inositol deacylase 1)
- PTMA (prothymosin alpha)
- NPM1 (nucleophosmin 1)
- ENAH (ENAH actin regulator)
- NUCKS1 (nuclear casein kinase and cyclin dependent kinase substrate 1)
- FBXO11 (F-box protein 11)
- TPM3 (tropomyosin 3)
- KMT2E (lysine methyltransferase 2E (inactive))
- HSP90AB1 (heat shock protein 90 alpha family class B member 1)
- TRERF1 (transcriptional regulating factor 1)
- CRY1 (cryptochrome circadian regulator 1)
- MKLN1 (muskelin 1)
- CXADR (CXADR cell adhesion molecule)
- ACTG1 (actin gamma 1)
- HP1BP3 (heterochromatin protein 1 binding protein 3)
- NACA (nascent polypeptide associated complex subunit alpha)
- SETD5 (SET domain containing 5)
- PTPN12 (protein tyrosine phosphatase non-receptor type 12)
- YWHAZ (tyrosine 3-monooxygenase/tryptophan 5-monooxygenase activation protein zeta)
- RASAL2 (RAS protein activator like 2)
- SRPK2 (SRSF protein kinase 2)
- DNAJC5 (DnaJ heat shock protein family (Hsp40) member C5)
- YAP1 (Yes1 associated transcriptional regulator)
- UACA (uveal autoantigen with coiled-coil domains and ankyrin repeats)
- EEF1A1 (eukaryotic translation elongation factor 1 alpha 1)
- RUNX1T1 (RUNX1 partner transcriptional co-repressor 1)
- EIF4B (eukaryotic translation initiation factor 4B)
- MKI67 (marker of proliferation Ki-67)
- MYH9 (myosin heavy chain 9)
- HNRNPA2B1 (heterogeneous nuclear ribonucleoprotein A2/B1)
- NOP58 (NOP58 ribonucleoprotein)
- TRA2A (transformer 2 alpha homolog)
- ACSL3 (acyl-CoA synthetase long chain family member 3)
- NFAT5 (nuclear factor of activated T cells 5)
- CHD1 (chromodomain helicase DNA binding protein 1)
- CLASP2 (cytoplasmic linker associated protein 2)
- PUM1 (pumilio RNA binding family member 1)
- PRTG (protogenin)
- BMPR2 (bone morphogenetic protein receptor type 2)
- PCBP2 (poly(rC) binding protein 2)
- HSPA8 (heat shock protein family A (Hsp70) member 8)
- ATXN2 (ataxin 2)
- WAC (WW domain containing adaptor with coiled-coil)
- HNRNPA1 (heterogeneous nuclear ribonucleoprotein A1)
- H1-0 (H1.0 linker histone)
- RPS12 (ribosomal protein S12)
- GPBP1 (GC-rich promoter binding protein 1)
- POLR2B (RNA polymerase II subunit B)
- YBX1 (Y-box binding protein 1)
- PAK4 (p21 (RAC1) activated kinase 4)
- ALDH1A1 (aldehyde dehydrogenase 1 family member A1)
- SBNO1 (strawberry notch homolog 1)
- ARID4B (AT-rich interaction domain 4B)
- ATP5F1B (ATP synthase F1 subunit beta)
- HYCC1 (hyccin PI4KA lipid kinase complex subunit 1)
- EWSR1 (EWS RNA binding protein 1)
- HNRNPM (heterogeneous nuclear ribonucleoprotein M)
- UBR5 (ubiquitin protein ligase E3 component n-recognin 5)
- ZFPM2 (zinc finger protein, FOG family member 2)
- MTMR3 (myotubularin related protein 3)
- RAB30 (RAB30, member RAS oncogene family)
- PRKDC (protein kinase, DNA-activated, catalytic subunit)
- GPC4 (glypican 4)
- RAD21 (RAD21 cohesin complex component)
- CRISPLD1 (cysteine rich secretory protein LCCL domain containing 1)
- KDM5B (lysine demethylase 5B)
- CCNA2 (cyclin A2)
- SEMA3C (semaphorin 3C)
- MEF2A (myocyte enhancer factor 2A)
- ARL5B (ARF like GTPase 5B)
- RPL23 (ribosomal protein L23)
- RHEB (Ras homolog, mTORC1 binding)
- RABGAP1L (RAB GTPase activating protein 1 like)
- GARS1 (glycyl-tRNA synthetase 1)
- EP300 (EP300 lysine acetyltransferase)
- DYRK1A (dual specificity tyrosine phosphorylation regulated kinase 1A)
- GSK3B (glycogen synthase kinase 3 beta)
- NCKAP1 (NCK associated protein 1)
- DENND4A (DENN domain containing 4A)
- FNBP4 (formin binding protein 4)
- UBE2G1 (ubiquitin conjugating enzyme E2 G1)
- PGK1 (phosphoglycerate kinase 1)
- PRRC2A (proline rich coiled-coil 2A)
- PALM2AKAP2 (PALM2 and AKAP2 fusion)

Decreased expression (100):
- HSPA5 (heat shock protein family A (Hsp70) member 5)
- COL11A1 (collagen type XI alpha 1 chain)
- ERBB4 (erb-b2 receptor tyrosine kinase 4)
- PEG10 (paternally expressed 10)
- VIM (vimentin)
- SLC5A3 (solute carrier family 5 member 3)
- ADGRL2 (adhesion G protein-coupled receptor L2)
- ITGAV (integrin subunit alpha V)
- COL5A2 (collagen type V alpha 2 chain)
- CDH6 (cadherin 6)
- MED13L (mediator complex subunit 13L)
- TMTC2 (transmembrane O-mannosyltransferase targeting cadherins 2)
- SEMA3D (semaphorin 3D)
- CDH10 (cadherin 10)
- ZEB2 (zinc finger E-box binding homeobox 2)
- MRPS6 (mitochondrial ribosomal protein S6)
- GAPDH (glyceraldehyde-3-phosphate dehydrogenase)
- RBMS3 (RNA binding motif single stranded interacting protein 3)
- TENM3 (teneurin transmembrane protein 3)
- IGF2BP3 (insulin like growth factor 2 mRNA binding protein 3)
- CBX3 (chromobox 3)
- RAI1 (retinoic acid induced 1)
- COL3A1 (collagen type III alpha 1 chain)
- IRF2BP2 (interferon regulatory factor 2 binding protein 2)
- PPFIBP1 (PPFIB scaffold protein 1)
- PCLO (piccolo presynaptic cytomatrix protein)
- PCCA (propionyl-CoA carboxylase subunit alpha)
- DDIT4 (DNA damage inducible transcript 4)
- TEAD1 (TEA domain transcription factor 1)
- LYST (lysosomal trafficking regulator)
- HCN1 (hyperpolarization activated cyclic nucleotide gated potassium channel 1)
- KCNQ5 (potassium voltage-gated channel subfamily Q member 5)
- HSP90AA1 (heat shock protein 90 alpha family class A member 1)
- NF1 (neurofibromin 1)
- FER (FER tyrosine kinase)
- PARD3B (par-3 family cell polarity regulator beta)
- MAP4K3 (mitogen-activated protein kinase kinase kinase kinase 3)
- HS3ST5 (heparan sulfate-glucosamine 3-sulfotransferase 5)
- SLC38A1 (solute carrier family 38 member 1)
- ZNF644 (zinc finger protein 644)
- TFRC (transferrin receptor)
- GBE1 (1,4-alpha-glucan branching enzyme 1)
- ANKRD12 (ankyrin repeat domain 12)
- PALLD (palladin, cytoskeletal associated protein)
- PROS1 (protein S)
- NEMF (nuclear export mediator factor)
- NRG1 (neuregulin 1)
- IBTK (inhibitor of Bruton tyrosine kinase)
- SEMA3E (semaphorin 3E)
- ENO1 (enolase 1)
- SYTL2 (synaptotagmin like 2)
- CALM2 (calmodulin 2)
- ERC2 (ELKS/RAB6-interacting/CAST family member 2)
- SORBS2 (sorbin and SH3 domain containing 2)
- SPDYA (speedy/RINGO cell cycle regulator family member A)
- POMP (proteasome maturation protein)
- DDX5 (DEAD-box helicase 5)
- BAZ2B (bromodomain adjacent to zinc finger domain 2B)
- RPS8 (ribosomal protein S8)
- SHROOM3 (shroom family member 3)
- SAMD4A (sterile alpha motif domain containing 4A)
- MARCKS (myristoylated alanine rich protein kinase C substrate)
- ZFP36L1 (ZFP36 like 1 zinc finger CCCH-type)
- TRRAP (transformation/transcription domain associated protein)
- CDKAL1 (CDKAL1 threonylcarbamoyladenosine tRNA methylthiotransferase)
- IARS1 (isoleucyl-tRNA synthetase 1)
- CCT8 (chaperonin containing TCP1 subunit 8)
- DDAH1 (dimethylarginine dimethylaminohydrolase 1)
- FBL (fibrillarin rRNA 2'-O-methyltransferase)
- MSI2 (musashi RNA binding protein 2)
- TAS2R14 (taste 2 receptor member 14)
- C1orf21 (chromosome 1 open reading frame 21)
- MYL12B (myosin light chain 12B)
- ZZZ3 (zinc finger ZZ-type containing 3)
- SQSTM1 (sequestosome 1)
- RAP1B (RAP1B, member of RAS oncogene family)
- VMP1 (vacuole membrane protein 1)
- RTF2 (replication termination factor 2)
- SENP7 (SUMO specific peptidase 7)
- RIGI (RNA sensor RIG-I)
- TXNDC12 (thioredoxin domain containing 12)
- DDIT3 (DNA damage inducible transcript 3)
- BACH2 (BACH transcriptional regulator 2)
- NCOA6 (nuclear receptor coactivator 6)
- BRWD1 (bromodomain and WD repeat domain containing 1)
- LDHA (lactate dehydrogenase A)
- PLCXD1 (phosphatidylinositol specific phospholipase C X domain containing 1)
- PHF21A (PHD finger protein 21A)
- SNRNP70 (small nuclear ribonucleoprotein U1 subunit 70)
- SUPT3H (SPT3 homolog, SAGA and STAGA complex component)
- DNAJC8 (DnaJ heat shock protein family (Hsp40) member C8)
- FN1 (fibronectin 1)
- PLEKHA5 (pleckstrin homology domain containing A5)
- EIF3D (eukaryotic translation initiation factor 3 subunit D)
- GOLGB1 (golgin B1)
- CTPS1 (CTP synthase 1)
- CEP350 (centrosomal protein 350)
- CABLES1 (Cdk5 and Abl enzyme substrate 1)
- KIDINS220 (kinase D interacting substrate 220)
- RPS13 (ribosomal protein S13)
